# LIN28A SIRNA MCF7 HUMAN GSE71012 RNASEQ DOWN

Organism: Homo sapiens
Source: ChEA3 benchmark signatures
Content: genes that go down after a single transcription factor is knocked out, knocked down or overexpressed (GEO study)

Genes (475):
ABAT ABCC5 ABHD2 ABLIM1 ACACA ACAP2 ACER3 ACTR2 ADAM10 ADGRG6 AFF4 AGO2 AHCYL1 AHNAK AHNAK2 ALCAM ALDH18A1 ANKRD17 ANKRD52 ANLN ANO6 AP1G1 AP2B1 AP3M1 API5
APLP2 APP ARCN1 AREG ARF3 ARFGEF1 ARFGEF2 ARHGAP5 ARHGEF12 ARL6IP1 ARL8B ARPP19 ARRB1 ASPM ATAD2 ATL3 ATP13A3 ATP1A1 ATP2A2 ATP6V1C1 ATRN ATXN7L3B AZIN1 B4GALT1 BAZ2A
BBX BCLAF1 BLTP2 BPNT2 BPTF BRI3BP CALM1 CAND1 CAPRIN1 CBL CBX5 CCNT1 CCT2 CD2AP CD46 CD47 CD59 CDC50A CDV3 CELF1 CELSR1 CENPF CERS6 CHD4 CKAP5
CLCN3 CLIC4 CLSTN2 CLTC CMTM4 CNOT1 COL12A1 COPA COPB2 CPNE3 CSDE1 CSNK1A1 CSNK2A2 CTDSP2 CTNND1 CTSB CYFIP1 DAAM1 DAG1 DCAF6 DCAF7 DCPH1 DCTN5 DDB1 DDI2
DDX17 DDX23 DDX3X DDX5 DDX6 DEK DHX9 DICER1 DIP2B DLG5 DLGAP5 DMD DNAJC22 DSG2 DSP DYNC1H1 ECPAS ECT2 EEF1A1 EEF1G EEF2 EEIG1 EFHD1 EHF EIF1AX
EIF2S3 EIF4B EIF4EBP2 EIF4G2 EIF6 ELF5 ELOVL5 EMP2 EPRS1 EPS8 ERLIN2 ERMP1 ESR1 FAM168A FAM20B FBXO21 FKBP4 FLNB FMN1 FN1 FNDC3B FRS2 FXR1 FYTTD1 G3BP2
GALNT6 GANAB GAPVD1 GBF1 GCN1 GDE1 GFM1 GFPT1 GJA1 GLUD1 GNB4 GNS GOLGA4 GOLGB1 GOLM2 GPR107 GREB1 GRIK3 GSE1 GSK3B GTF2A1 GTF2I GTF3C1 GXYLT1 HDLBP
HECTD1 HIF1AN HNRNPA3 HNRNPK HNRNPU HOMER2 HSP90AA1 HSP90AB1 HSP90B1 HSPA8 HSPB8 HSPD1 HUWE1 IARS1 IDS IGFBP5 IGSF3 IL6ST IPO5 IPO7 IPO8 IQGAP1 IREB2 IRS1 ITGA2
ITGAV ITGB1 JAK1 KAT6A KCNK2 KDM2A KDM4B KDM5B KIF3B KIF5B KITLG KMT2A KMT2D KPNB1 KRT80 LARP1 LASP1 LIN28A LMAN1 LONP2 LONRF2 LRBA LRPPRC LRRC58 LYPLA1
MAN1A1 MAN2A1 MAP3K1 MAP4 MARCHF6 MATR3 MAVS MBTPS1 MBTPS2 MCCC2 MCM7 MED13L MFN1 MKI67 MKNK2 MLEC MMP16 MPRIP MT-ATP6 MT-CO1 MT-CO3 MT-ND2 MT-ND4L MTCL2 MTPN
MTREX MYH9 MYOF MYORG NBR1 NCAM2 NCAPD3 NCBP2 NCKAP1 NCOA3 NCOA4 NEBL NF1 NFE2L1 NNT NOMO1 NOMO2 NONO NOTCH2 NPEPPS NSD1 NSD3 NUCKS1 NUMA1 NUP188
OGA OLFM1 PABPC1 PAPOLA PATJ PBX1 PDCD4 PDCD6IP PDIA3 PDPR PEG10 PFKFB3 PGR PI4KA PIK3C2B PLEC PLK2 PLOD2 PLXNB2 POLR2A PPP1R15B PPP2R5C PRKAR1A PRKAR2A PRKCI
PRKDC PRLR PROM2 PRPF8 PRRC2A PRRC2B PRRC2C PTBP3 PTGES PTGES3 PTK2 PTPN11 PTPN14 PTPRF PTPRJ PURB QSER1 QSOX1 RAB11FIP1 RAB5B RACGAP1 RAD21 RALGAPA1 RALGAPB RALGPS2
RANBP2 RB1CC1 RBBP8 RBM12 RC3H2 RCC2 REL RHOBTB1 RHOBTB3 ROBO1 ROBO2 RPL4 RPL7 RPLP0 RPN2 RPS3A RSF1 RTN3 RTN4 SCAF11 SCRN1 SCUBE2 SDC2 SDHC SEC16A
SEC61A1 SEL1L SEMA3C SEPTIN11 SERINC1 SERTAD4 SET SETX SF3B1 SFPQ SKIL SLC11A2 SLC22A5 SLC25A36 SLC39A9 SLC3A2 SLC40A1 SLC7A1 SLC7A11 SLC7A5 SMARCC1 SMARCC2 SMC1A SMC2 SMC4
SMG1 SMG7 SMIM14 SNRNP200 SON SORL1 SORT1 SP1 SPINT1 SPTBN2 SPTLC2 SREBF2 SRGAP3 SRP9 SRPRA SRRM2 SSR3 STAG2 STC2 STK26 STT3B SUCO SUN2 SURF4 TACC1
TAOK1 TASOR2 TAX1BP1 TBC1D16 TDG TFRC TGOLN2 THBS1 THSD4 TIMP2 TJP1 TM9SF2 TMBIM6 TMED10 TMED2 TMEM123 TMEM245 TMX4 TNPO1 TOMM20 TOMM70 TOP2A TOP2B TPM3 TPR
TPT1 TRIM44 TRIO TRIP12 TRPS1 TSPAN13 TSPYL1 TTC3 TUBA1A TWF1 TXNDC5 TXNRD1 U2SURP UBAP2L UBE3A UBE4A UBFD1 UBR4 UBR5 UBXN7 UGGT1 UHMK1 USO1 USP22 USP34
USP7 USP9X UTRN VCP VPS13D VPS41 WAPL WDR26 WNK1 WWC3 XPO1 XPOT XRCC5 YME1L1 YTHDF3 YWHAB YWHAG YWHAQ YWHAZ ZKSCAN1 ZMIZ1 ZMYND11 ZNF217 ZNF24 ZNF664
